trovafloxacin homo sapiens gpl96 gse9166 chdir (part 1 of 2)
Homo sapiens, Enrichr library Drug Perturbations from GEO 2014

Study: GSE9166
Set type: genes differentially expressed after treatment with a drug or compound
Resource: http://www.ncbi.nlm.nih.gov/geo/

Up-regulated or higher (3803):
AADAC AAK1 AAMDC AARS1 ABAT ABCB1 ABCB4 ABCB6 ABCC10 ABCC2 ABCC3 ABCC5 ABCC6 ABCC8 ABCD3 ABCE1 ABCF2 ABCG2 ABHD10 ABHD17A ABHD2 ABHD3 ABHD4 ABHD6 ABHD8
ABI1 ABI2 ABITRAM ABLIM1 ABLIM3 ABO ABTB2 ACAA2 ACACB ACADM ACADVL ACAN ACAP1 ACAP2 ACAT1 ACAT2 ACBD4 ACF ACHE ACLY ACO1 ACOT1 ACOT11 ACOT7 ACOT9
ACOX1 ACOX3 ACP1 ACP2 ACP5 ACRV1 ACSL3 ACSL5 ACSM5 ACTA1 ACTA2 ACTB ACTG1 ACTL7B ACTL8 ACTN1 ACTR10 ACTR1A ACTR1B ACTR2 ACTR3 ACTR6 ACVR1B ACYP1 ADAM19
ADAM20 ADAMTS13 ADAMTS6 ADAMTSL3 ADAP1 ADAR ADCK2 ADCY2 ADCY9 ADD1 ADD2 ADD3 ADGRB1 ADGRF5 ADGRG6 ADH5 ADH6 ADH7 ADIPOR2 ADM ADORA3 ADPGK ADPRH ADRB3 ADRM1
ADSL AFF1 AFF2 AFG2B AGA AGFG1 AGFG2 AGGF1 AGPAT2 AGRN AGRP AGTR1 AHCYL1 AHR AHSG AIF1 AIMP2 AIP AKAP11 AKAP12 AKAP7 AKAP8L AKIRIN1 AKR1A1 AKR1B1
AKR1B10 AKR1C1 AKR1C2 AKR1C4 AKT1 AKTIP ALAS1 ALCAM ALDH1A1 ALDH3A2 ALDH3B1 ALDH5A1 ALDH6A1 ALDH7A1 ALDH8A1 ALDOA ALG8 ALOX15B ALOX5 ALPG ALS2CL AMACR AMBRA1 AMD1 ANAPC5
ANGPT1 ANGPTL3 ANGPTL4 ANKRD1 ANKRD27 ANKRD45 ANKRD49 ANKS1B ANP32E ANXA1 ANXA11 ANXA2 ANXA2P2 ANXA3 ANXA4 ANXA5 ANXA6 ANXA7 AOPEP AOX1 AP1B1 AP1G2 AP1M2 AP1S1 AP2B1
AP2M1 AP3B1 AP3D1 AP3S1 AP3S2 AP5M1 AP5S1 APAF1 APBA1 APBA3 APBB1IP APBB2 APCS APEH APEX1 APEX2 APH1B APIP APLP2 APMAP APOE APOL2 APOOL APPBP2 APPL1
ARAF ARAP1 ARAP3 ARB2A AREG ARF1 ARF1P1 ARF3 ARF4 ARF6 ARFGAP2 ARFGAP3 ARFGEF1 ARFGEF2 ARFIP1 ARFRP1 ARHGAP1 ARHGAP12 ARHGAP17 ARHGAP25 ARHGAP29 ARHGDIB ARHGEF1 ARHGEF10 ARHGEF11
ARHGEF12 ARHGEF15 ARHGEF18 ARHGEF2 ARHGEF40 ARHGEF6 ARID5A ARID5B ARIH2 ARL1 ARL2 ARL2BP ARL4A ARL4C ARL5A ARL6IP1 ARL6IP4 ARL6IP5 ARL8B ARMC6 ARMC8 ARMCX5 ARMCX6 ARMH3 ARNT
ARPC1A ARPC1B ARPC4 ARPC5 ARPP19 ARRDC1 ARSB ARSJ ART4 ARTN ASAH1 ASAP3 ASCC3 ASF1A ASH2L ASMTL ASNS ASNSD1 ASPH ASS1 ASXL1 ATAD3A ATF3 ATF4 ATG10
ATG13 ATG2A ATG3 ATG5 ATIC ATN1 ATOSB ATP10D ATP11A ATP11B ATP12A ATP13A2 ATP13A3 ATP1B1 ATP2A2 ATP2B4 ATP2C1 ATP4A ATP5F1A ATP5F1C ATP5MG ATP6V0A1 ATP6V0A2 ATP6V0B ATP6V0C
ATP6V0D1 ATP6V1A ATP6V1B2 ATP6V1C1 ATP6V1C2 ATP6V1F ATP9A ATPAF1 ATRAID ATXN1 ATXN7L1 AU021034 AUNIP AURKA AURKAIP1 AVEN AVPI1 AVPR1B AVPR2 AZIN1 B4GALT1 B4GALT2 B4GALT7 BABAM1 BACH1
BAD BAG2 BAG3 BAG6 BAIAP2L2 BAMBI BAP1 BAX BBOX1 BBS4 BBX BCAM BCAN BCAP29 BCAS2 BCAT1 BCKDHB BCL2 BCL7A BCL7B BCS1L BECN1 BET1 BET1L BEX3
BHMT BICC1 BICD2 BICDL2 BIK BIN1 BIN3 BIRC2 BLCAP BLMH BLTP1 BLVRA BMERB1 BMP1 BMP15 BMP2 BMP2K BMP4 BMPR1A BNIP3 BNIP3L BOLA1 BPIFC BRAP BRF1
BRME1 BRMS1 BSDC1 BSG BTAF1 BTBD1 BTBD8 BTBD9 BTG1 BTG3 BTG4 BTN1A1 BUB3 BZW1 C11orf24 C11ORF48 C14ORF56 C19orf53 C1orf105 C1orf116 C1orf50 C1QB C1QL1 C1QTNF1 C22orf46P
C2CD5 C2orf72 C3orf36 C4orf46 C5orf15 C6orf15 C6ORF50 C6orf62 CA11 CA12 CA2 CAAP1 CAB39 CACNA1A CACNA1D CACNA1I CACNB4 CACNG1 CACTIN CACYBP CADM1 CADM4 CADPS2 CALCOCO1 CALCOCO2
CALD1 CALM1 CALM2 CALU CAMK2A CAMK2G CAMK2N1 CAMKK2 CAMP CAMSAP1 CAMSAP2 CAMTA1 CAMTA2 CAND2 CANX CAP1 CAP2 CAPG CAPN1 CAPN2 CAPN3 CAPN5 CAPN6 CAPRIN1 CAPZA1
CARD10 CARHSP1 CARMIL1 CARS1 CASD1 CASK CASP1 CASP10 CASP2 CASP4 CASP6 CASP9 CAST CAT CATSPERG CAV1 CAV2 CBFB CBLC CBR1 CBR3 CBX4 CBX6 CBY1 CCDC154
CCDC28A CCDC73 CCDC9 CCDC90B CCDC91 CCDC92 CCKAR CCL2 CCL22 CCL3 CCL4 CCN1 CCN2 CCN5 CCND1 CCNE1 CCNG2 CCNI CCNJL CCPG1 CCR1 CCR2 CCRL2 CCSER2 CCT2
CCT4 CCT5 CCT8L2 CCZ1B CD151 CD163 CD164 CD19 CD2 CD24 CD2AP CD2BP2 CD33 CD36 CD3D CD3E CD46 CD48 CD53 CD55 CD58 CD7 CD72 CD79A CD83
CD84 CD86 CD9 CD99 CDA CDC14B CDC16 CDC23 CDC27 CDC34 CDC40 CDC42 CDC42BPA CDC42EP1 CDC42SE1 CDC45 CDC5L CDC73 CDCP1 CDH1 CDH2 CDH3 CDIP1 CDIPT CDK1
CDK10 CDK11A CDK13 CDK14 CDK16 CDK17 CDK19 CDK2AP1 CDK2AP2 CDK4 CDK7 CDK8 CDKL1 CDS2 CDV3 CDX1 CDYL CEACAM1 CEACAM6 CEBPG CELA2A CELA3B CELF2 CELF3 CEMIP
CENPB CENPT CEP250 CEP57 CEP68 CERS2 CES2 CETN2 CFAP298 CFAP410 CFAP70 CFB CFDP1 CFLAR CFP CGA CGGBP1 CHAC1 CHAD CHAF1A CHCHD3 CHFR CHIC2 CHKB CHMP1B
CHMP3 CHMP5 CHMP6 CHMP7 CHN1 CHORDC1 CHP1 CHPF2 CHRM4 CHRNB1 CHRNG CHST1 CHST11 CHST4 CHST5 CHST6 CIAO1 CIAO2B CIAO3 CIB1 CIRBP CIZ1 CKLF CKS1B CKS2
CLASP2 CLBA1 CLCA1 CLCC1 CLCN3 CLCN4 CLCN5 CLDN1 CLDN18 CLDN3 CLDN5 CLDN7 CLDN9 CLDND1 CLIC1 CLIC4 CLIP1 CLIP4 CLN3 CLOCK CLSTN1 CLTC CLTCL1 CLU CLUH
CLUHP3 CMAS CMC2 CMKLR1 CMTM6 CMTR1 CNDP2 CNGA3 CNN1 CNN3 CNNM2 CNOT1 CNOT2 CNR2 CNTFR CNTN2 COA4 COASY COBL COBLL1 COG5 COG7 COL13A1 COL4A1 COL4A2
COL4A6 COL5A3 COL7A1 COLEC10 COLGALT1 COMMD3 COMMD4 COMMD8 COMMD9 COMT COPB1 COPB2 COPG1 COPS5 COPS7A COPS8 COPZ1 COPZ2 COQ10B COQ2 COQ3 COQ6 COQ7 COQ9 CORO1B
CORO1C CORO2A CORO2B COX15 COX4I1 COX5B COX7A2L CPE CPNE1 CPNE3 CPNE6 CPS1 CPSF4 CPSF6 CPT1A CPT2 CRACR2B CRAT CRCT1 CREB3 CREB3L2 CREBZF CRELD2 CRHR1 CRIM1
CRIP2 CRLF3 CRMP1 CRY1 CRYAB CRYBB2 CRYBG1 CRYM CRYZ CS CSAG2 CSDE1 CSE1L CSH1 CSNK1A1 CSNK1D CSNK1G2 CSNK2B CSRP1 CSRP2 CT55 CTAG1A CTAGE8 CTAGE9 CTBP1
CTDSP1 CTDSPL CTNNA1 CTNNAL1 CTNNB1 CTNNBL1 CTNND1 CTNS CTPS1 CTPS2 CTSA CTSB CTSC CTSH CTTN CUL4B CUL7 CUTC CX3CL1 CXCL1 CXCL5 CXCL6 CXCL8 CYB561 CYB561D2
CYB5R3 CYB5R4 CYBA CYBB CYFIP1 CYFIP2 CYLD CYP2A13 CYP2A6 CYP2C18 CYP2C9 CYP3A4 CYP3A43 CYP4A11 CYP4F12 CYP51A1 CYREN CYRIB CYTH2 CZIB DAB1 DAB2 DAG1 DAPK1 DAPK3
DARS2 DAXX DAZAP2 DBNDD1 DCAF11 DCLRE1B DCP2 DCPH1 DCSTAMP DCT DCTD DCTN1 DCTN2 DCTN3 DCTPP1 DCUN1D1 DCUN1D4 DDA1 DDAH1 DDAH2 DDB1 DDB2 DDIT4 DDN DDO
DDOST DDR1 DDX1 DDX11 DDX18 DDX19B DDX27 DDX5 DDX52 DDX56 DEFB126 DEGS1 DEK DENND1B DENND2B DENND2D DENND5A DENR DERA DESI1 DESI2 DFFA DGCR12 DGCR2 DGCR5
DGCR8 DGKD DGKE DGKZ DGUOK DHCR24 DHCR7 DHPS DHRS4L2 DHRS7B DHX16 DHX32 DHX34 DIAPH1 DIAPH2 DIMT1 DIPK1A DKFZP586I1420 DKK1 DKKL1 DLAT DLC1 DLD DLG1 DLG4
DLGAP4 DLK2 DMAC2 DMAC2L DMTF1 DMTN DMXL2 DNAI1 DNAJA1 DNAJA3 DNAJB1 DNAJB12 DNAJB4 DNAJB6 DNAJC10 DNAJC12 DNAJC24 DNAJC25-GNG10 DNAJC8 DNAJC9 DNAL4 DNASE2 DND1 DNM1L DNM2
DNMT1 DNMT3L DNPEP DOCK2 DOCK4 DOCK5 DOHH DOK4 DOLPP1 DOP1A DPH2 DPM1 DPM2 DPP3 DPP4 DPY19L1 DPY30 DPYSL2 DRAM1 DRC4 DRG2 DRICH1 DROSHA DSC2 DSCC1
DSG2 DST DSTNP2 DTNB DTX2P1-UPK3BP1-PMS2P11 DTX3L DUS2 DUS4L DUSP21 DUSP22 DUSP3 DUSP5 DUT DVL1 DVL2 DVL3 DXO DYNC1H1 DYNC1I2 DYNC1LI2 DYNC2LI1 DYNLL1 DYNLT3 DYRK3 DYSF
DZIP3 E2F1 EBNA1BP2 EBP ECE1 ECEL1 ECH1 ECHDC1 ECHDC3 ECI2 ECPAS ECSIT ECT2 EDEM1 EDEM3 EDF1 EEF1A1 EEF1A1P9 EEF1E1 EEF1G EEF2 EFCAB11 EFCAB14 EFHD1 EFNA3
EFR3A EFR3B EGFL7 EGFL8 EGFR EGLN2 EGR1 EHBP1 EHD1 EHD4 EHMT2 EIF1AX EIF2AK1 EIF2AK2 EIF2B2 EIF2B4 EIF2S2 EIF2S3 EIF3C EIF3CL EIF3G EIF3J EIF3K EIF4B EIF4EBP2
EIF4ENIF1 EIF4G2 EIF4G3 EIF5 EIF5A EIPR1 ELK3 ELK4 ELMO1 ELMO2 ELMO3 ELOA ELOA2 ELOCP3 ELOVL1 ELOVL2 ELOVL5 ELOVL6 ELP1 ELP6 EMC2 EMC6 EMC9 EMD EMG1
EML3 EML4 EMP1 ENAH ENC1 ENDOG ENG ENO1 ENO3 ENPEP ENPP4 ENTPD1 ENTPD4 ENTPD5 ENTPD6 ENTR1 ENTREP3 ENY2 EOLA2 EPAS1 EPB41L2 EPB41L4B EPCAM EPHA1 EPHA4
EPHB4 EPN1 EPRS1 EPS15 EPS8 EPS8L2 ERAL1 ERBIN ERCC2 ERCC4 ERGIC2 ERLIN1 ERLIN2 ERMAP ERO1A ERP44 ESD ESR1 ESRRA ESS2 ETF1 ETFB ETFDH ETV5 EVA1B
EVI5 EVI5L EVPL EXD2 EXOC1 EXOC2 EXOC3 EXOC7 EXOSC10 EXOSC8 EXTL2 EZR F2RL1 F8A3 FAAP100 FABP1 FABP4 FABP5 FADS3 FAF1 FAHD2A FAIM FAM107A FAM110D FAM111A
FAM114A1 FAM114A2 FAM117A FAM149A FAM162A FAM174B FAM216A FAM32A FAM3A FAM3C FAM53C FAM66D FAM86B1 FAM86C1P FAM8A1 FAM90A1 FAN1 FANCA FANCE FANCI FANCL FAP FARP1 FARS2 FARSA
FASLG FASTK FASTKD1 FASTKD5 FBXL4 FBXL5 FBXO31 FBXO34 FBXO40 FBXO7 FBXO9 FBXW11 FBXW2 FBXW4 FCER1G FCGR2B FCGR3B FCGRT FCMR FCRL2 FDFT1 FDPS FDX1 FECH FERMT2
FEZ1 FEZ2 FGF2 FGF21 FGF5 FGFR3 FHL1 FILIP1L FKBP1A FKBP2 FKBP4 FKBP9 FLAD1 FLII FLJ11292 FLJ44790 FLNA FLNB FLOT1 FLOT2 FLRT3 FLT3LG FMO3 FMO4 FMR1
FN1 FNBP1 FNDC11 FNDC3A FNDC4 FNTA FNTB FOLH1 FOLR1 FOS FOXJ1 FPGS FPGT FPR2 FPR3 FRAG1 FRAT1 FRG1BP FRMD8 FRY FRYL FSCN1 FSTL1 FSTL3 FTCD
FTL FTSJ1 FTSJ3 FUBP1 FUCA1 FUT4 FUT5 FUT6 FUZ FXN FXR1 FXR2 FXYD3 FYCO1 FZD1 FZR1 G0S2 G3BP1 G6PC3 G6PD GABARAPL2 GABARAPL3 GABPB2 GAK GALC
GALE GALK1 GALNT10 GALT GANAB GAPDH GAPT GAPVD1 GART GAS2 GAS2L1 GAS6 GATAD1 GATB GATD3 GATM GBA1LP GBE1 GBP1 GCC2 GCH1 GCLC GCLM GCN1 GCNT3
GDF10 GDF11 GDI1 GDI2 GDPD2 GEM GET1 GET3 GFPT1 GFUS GGA1 GGA2 GGPS1 GGTLC1 GH1 GHITM GHR GIGYF2 GIMAP5 GINS2 GIPC1 GIT1 GIT2 GJA4 GJA5
GJA9 GJB1 GJB3 GK GLB1 GLB1L GLDC GLG1 GLI2 GLI3 GLIPR1 GLMN GLO1 GLP1R GLRX GLRX2 GLRX3 GLRX5 GLS GLS2 GLT8D1 GLUD1 GLUD2 GLUL GLYR1
GM11818 GM2A GMFB GMNN GMPPA GMPPB GMPR2 GMPS GNA11 GNA13 GNAS GNB1 GNB2 GNB5 GNE GNG11 GNG12 GNG3 GNL3 GNPAT GNPTAB GNS GOLGA5 GOLGA7 GOLGA8H
GOLIM4 GOLM1 GORASP2 GOSR1 GOT1 GOT2 GPA33 GPBP1L1 GPD1 GPHN GPHRB GPLD1 GPM6B GPN1 GPN2 GPNMB GPR143 GPR153 GPR17 GPR176 GPR27 GPR35 GPR37L1 GPRC5B GPS2
GRB10 GRB7 GRHPR GRIN1 GRIN2B GRIP2 GRK2 GRK4 GRK5 GRK6 GRM2 GRM4 GRN GRSF1 GSAP GSDMB GSDMD GSDME GSK3A GSN GSPT1 GSR GSS GSTA1 GSTP1
GSTZ1 GTF2A2 GTF2H4 GTF2IRD1 GTF3C2 GTPBP1 GTPBP2 GTPBP6 GUCA1B GUCA2B GYG1 GYG2 GYPB H1-0 H2AC13 H2AX H2AZ1 H2BC6 H3-3B H3-4 H3C8 H3P6 HAB1 HACD3 HACL2
HADHA HADHB HAP1 HAPLN2 HARS1 HAUS5 HAX1 HBA1 HBA2 HBBP1 HBEGF HCCS HCG9 HCG_39912 HCLS1 HCN4 HCP5 HDAC1 HDAC2 HDAC6 HDAC7 HDDC2 HDGF HDGFL3 HDHD5
HDLBP HEATR3 HEBP1 HEBP2 HECA HEG1 HELLS HEMK1 HERC2P9 HERC3 HERC4 HERPUD1 HES1 HEXIM1 HFE HGD HGS HIF1A HIF1AN HIF3A HIGD1A HIGD1B HIGD2A HIKESHI HINFP
HINT1 HIP1R HIRIP3 HIVEP1 HK1 HKDC1 HLA-DMA HLA-DPA1 HLA-DRA HLA-DRB5 HLA-G HLTF HLX HMBS HMCES HMGB1 HMGB3 HMGCL HMGCS1 HMGN4 HMHB1 HMMR HMOX2 HNF1B HNMT
HNRNPA1 HNRNPA1P10 HNRNPA3 HNRNPH1 HNRNPH3 HNRNPK HNRNPU HNRNPUL2 HOMER1 HOOK2 HOXA11 HOXB3 HOXC5 HP1BP3 HPCAL1 HPD HPF1 HPGD HPS4 HROB HS1BP3 HS3ST2 HSBP1 HSD11B2 HSD17B4
HSDL2 HSP90AA1 HSP90AB1 HSP90B1 HSPA1A HSPA1B HSPA1L HSPA6 HSPA8 HSPA9 HSPB1 HSPB8 HSPBP1 HSPD1 HSPE1 HSPH1 HTATIP2 HTATSF1 HTR1B HTR4 HTRA2 HTT HUWE1 HYAL1 HYAL2
HYAL3 HYOU1 IARS1 IARS2 IBTK ICAM5 ICMT ICOSLG ID1 ID2 IDE IDH1 IDH2 IDH3A IDH3B IDH3G IDI1 IDI2-AS1 IER2 IER3 IFFO1 IFFO2 IFI16 IFI30 IFNA13
IFNA14 IFNGR1 IFRD1 IFRD2 IFT20 IFT25 IGBP1 IGF1 IGFBP1 IGFBP3 IGFBP4 IGFBP7 IGHD IGHG1 IGHG3 IGK IGKC IGLV1-40 IGLV3-19 IGSF1 IGSF3 IK IKBKG IKZF1 IKZF2
IL10RB IL13RA1 IL15 IL15RA IL18 IL1R1 IL1R2 IL1RAP IL1RN IL2 IL21 ILK IMP4 IMPA1 IMPA2 IMPDH2 INAVA INF2 ING1 ING2 ING4 INHBC INHBE INPP4A INPP5A
INPP5D INPP5F INPPL1 INSIG1 INSIG2 INSL3 INTS11 INTS13 INTS15 INTS5 INTS7 INTS8 IP6K1 IPO5 IPO7 IPO9 IQCB1 IQCJ-SCHIP1 IQGAP1 IQSEC1 IRF3 IRF7 IRF8 IRF9 IRS2
IRX4 ISCA1 ISOC2 ITCH ITFG2 ITGA2B ITGA5 ITGA6 ITGA7 ITGA9 ITGAV ITGAX ITGB1 ITGB1BP1 ITGB3 ITGB3BP ITGB4 ITGB5 ITGB6 ITIH2 ITPK1 ITPR2 ITSN1 ITSN2 IVD
JADE1 JAG1 JAG2 JAK1 JAM3 JMJD6 JOSD1 JPT2 JRKL JTB JUN JUNB JUND JUP KANK2 KANK3 KAT2A KAT2B KAT7 KAT8 KATNB1 KCNA10 KCNAB3 KCNJ5 KCNK1
KCNK7 KCNMB1 KCNMB2 KCTD12 KCTD14 KCTD20 KCTD9 KDELR3 KDM1A KDM2A KDM4B KEAP1 KHDC1 KHDRBS1 KHDRBS3 KHNYN KIAA0513 KIAA1755 KIF1B KIFAP3 KIFBP KIFC1 KIFC3 KIR2DL5A KIR3DL1
KIR3DX1 KIRREL1 KLC1 KLC2 KLF4 KLF5 KLHDC10 KLHDC2 KLHDC3 KLHDC4 KLHL12 KLHL2 KLHL25 KLHL36 KLRB1 KMO KPNA1 KPNA2 KPNA3 KPNA6 KRAS KRCC1 KRT18 KRT19 KRT33A
KRT33B KRT6C KRT7 KRT8 KRT85 KRTAP1-3 KSR1 KTN1 KXD1 KYAT3 KYNU L1CAM L1TD1 L3MBTL1 LAD1 LALBA LAMA2 LAMA4 LAMA5 LAMC1 LAMP2 LAMTOR5 LANCL1 LAPTM4B LAPTM5
LARGE1 LARP4 LARP4B LARP6 LARP7 LARS2 LASP1 LBH LBR LCP1 LDB1 LDHB LDLRAP1 LEPR LEPROT LEPROTL1 LGALS1 LGALS13 LGALS14 LGALS3 LGALS4 LGALS8 LGALS9 LGTN LHFPL2
LIG3 LILRA6 LILRB3 LILRB5 LIMCH1 LIMS1 LIMS2 LIN7C LIPA LIPT1 LITAF LLGL1 LMAN1 LMAN2 LMBR1L LMBRD1 LMCD1 LMNA LMO4 LMTK1 LOC100093631 LOC100129250 LOC100133583 LOC100287076 LOC100287483
LOC100506614 LOC100506963 LOC100507284 LOC100507328 LOC100508591 LOC100510224 LOC26010 LOC285359 LOC339166 LOC339229 LOC339524 LOC388344 LOC399904 LOC552889 LOC643300 LOC646756 LOC648661 LOC653972 LOC727787 LOC729998 LOC81691 LOC90379 LOC92482 LPAR3 LPCAT4
LPGAT1 LPIN1 LPL LPO LPP LPXN LRP10 LRP2 LRRC20 LRRC40 LRRC41 LRRC47 LRRC61 LRRC8B LRRC8D LRRFIP2 LRTM1 LSM14A LSM4 LSM7 LSM8 LSS LST1 LTA4H LTB4R
LUZP1 LY6G6C LYN LYPLA1 LYPLA2 LYPLA2P1 LYRM1 LYRM4 LYVE1 LZTS1 M6PR MACF1 MAF MAFB MAFF MAGEA3 MAGED1 MAGED2 MALL MALT1 MAML1 MAML3 MAMLD1 MAN1A2 MAN1C1
MAN2A2 MANF MAOA MAP1B MAP1LC3B MAP2K1 MAP2K2 MAP2K5 MAP3K10 MAP3K12 MAP3K14 MAP3K7 MAP3K9 MAP4 MAP4K1 MAP4K2 MAP6D1 MAP7 MAPK1 MAPK11 MAPK14 MAPK1IP1L MAPK6 MAPK7 MAPK9
MAPKAPK2 MAPKAPK3 MAPKAPK5 MAPRE1 MAPRE2 MAPRE3 MARCHF2 MARCHF6 MARCHF7 MARCKS MARCKSL1 MARK3 MARS1 MAST2 MAT1A MAT2B MATCAP2 MATN2 MAVS MAZ MB MBD1 MBD2 MBD4 MBNL1
